# BRD-K10882151_BO2 (inhibits RAD51)_SNUC4_6.0_h_40.0_um

Organism: Homo sapiens
Source: Harmonizome dataset LINCS L1000 CMAP Signatures of Differentially Expressed Genes for Small Molecules
Set type: small molecule perturbation
Association: gene-small molecule associations by differential expression of gene following small molecule perturbation
Measurement: gene expression by L1000 assay

Increased expression (55):
A2M, APOBEC3B, AQP1, AZGP1, BAG3, CACYBP, CBR3, CHST15, CLIC4, CLTC, CPE, DDIT4, DENND1B, DKK1, DNAJC12, DNAJC6, EIF5, GRB10, HLA-DQA1, HS3ST2, HSPA6, IFI27, IGF1, IGF2BP3, IGFBP7,
ISG15, JAG1, KIF14, KLK6, KRT17, LGALS1, LMO4, MAMLD1, MAP4K4, MAP7, MCFD2, MUC16, NIBAN1, PHLDA2, PKP2, PLXNB2, POSTN, PTBP2, PXMP2, SFN, SORBS3, SPATS2L, THBS2, TIMP1, TMEM176A,
TMEM176B, TMEM97, TRIB3, TSC22D3, VPS28

Decreased expression (73):
- IFRD2 (interferon related developmental regulator 2)
- EIF2S3 (eukaryotic translation initiation factor 2 subunit gamma)
- HPGD (15-hydroxyprostaglandin dehydrogenase)
- ALDH1A1 (aldehyde dehydrogenase 1 family member A1)
- ALDH3A2 (aldehyde dehydrogenase 3 family member A2)
- TFPI2 (tissue factor pathway inhibitor 2)
- LUM (lumican)
- WNT5A (Wnt family member 5A)
- CST7 (cystatin F)
- ZFP36L2 (ZFP36 like 2 zinc finger CCCH-type)
- GNG11 (G protein subunit gamma 11)
- IGFBP5 (insulin like growth factor binding protein 5)
- FABP5 (fatty acid binding protein 5)
- CDH17 (cadherin 17)
- NDN (necdin, MAGE family member)
- SRSF6 (serine and arginine rich splicing factor 6)
- ADI1 (acireductone dioxygenase 1)
- TBC1D4 (TBC1 domain family member 4)
- YWHAE (tyrosine 3-monooxygenase/tryptophan 5-monooxygenase activation protein epsilon)
- SERPINB9 (serpin family B member 9)
- DLD (dihydrolipoamide dehydrogenase)
- GRWD1 (glutamate rich WD repeat containing 1)
- DUOX2 (dual oxidase 2)
- TGFBR3 (transforming growth factor beta receptor 3)
- IGHM (immunoglobulin heavy constant mu)
- TCF4 (transcription factor 4)
- OLFM4 (olfactomedin 4)
- SERPINB2 (serpin family B member 2)
- JCHAIN (joining chain of multimeric IgA and IgM)
- EPN2 (epsin 2)
- SFRP1 (secreted frizzled related protein 1)
- DNAJA3 (DnaJ heat shock protein family (Hsp40) member A3)
- FKBP11 (FKBP prolyl isomerase 11)
- TFF3 (trefoil factor 3)
- SRC (SRC proto-oncogene, non-receptor tyrosine kinase)
- ERBB2 (erb-b2 receptor tyrosine kinase 2)
- CELF2 (CUGBP Elav-like family member 2)
- PF4 (platelet factor 4)
- CENPE (centromere protein E)
- 1060P11.3
- FCGBP (Fc gamma binding protein)
- PFKFB3 (6-phosphofructo-2-kinase/fructose-2,6-biphosphatase 3)
- NRN1 (neuritin 1)
- SLC26A2 (solute carrier family 26 member 2)
- CEACAM5 (CEA cell adhesion molecule 5)
- DEFA5 (defensin alpha 5)
- RBM34 (RNA binding motif protein 34)
- CA11 (carbonic anhydrase 11 (inactive))
- ADM (adrenomedullin)
- PLCB4 (phospholipase C beta 4)
- NGRN (neugrin, neurite outgrowth associated)
- CD74 (CD74 molecule)
- LOX (lysyl oxidase)
- SORD (sorbitol dehydrogenase)
- TMEM123 (transmembrane protein 123)
- EIF5A (eukaryotic translation initiation factor 5A)
- IKZF1 (IKAROS family zinc finger 1)
- CXADR (CXADR cell adhesion molecule)
- STOM (stomatin)
- S100A14 (S100 calcium binding protein A14)
- CEACAM6 (CEA cell adhesion molecule 6)
- NEBL (nebulette)
- CA12 (carbonic anhydrase 12)
- REG1A (regenerating family member 1 alpha)
- NAT1 (N-acetyltransferase 1)
- HSD17B11 (hydroxysteroid 17-beta dehydrogenase 11)
- GSPT2 (G1 to S phase transition 2)
- MFAP4 (microfibril associated protein 4)
- COLEC12 (collectin subfamily member 12)
- ST6GAL1 (ST6 beta-galactoside alpha-2,6-sialyltransferase 1)
- CYB5A (cytochrome b5 type A)
- PTGER4 (prostaglandin E receptor 4)
- HOXA10 (homeobox A10)
